Organism: Homo sapiens
Source: Harmonizome dataset LINCS L1000 CMAP Chemical Perturbation Consensus Signatures
Set type: small molecule perturbation
Association: gene-small molecule associations by differential expression of gene following small molecule perturbation
Measurement: gene expression by L1000 assay

Increased expression (217):
ASAP2, PTP4A2, TXK, ATG101, IRF1, OTOR, VPS8, LGALS2, IGF2R, SELENBP1, TXLNA, RNF144A, TBC1D30, KLRF1, CYRIA, MMUT, TBK1, CPQ, CYP7A1, SV2C, P2RY13, TMEM184B, LASP1, PSEN2, BPHL,
RNPS1, XRCC6, THADA, NAV3, PTGDR, TRIM44, FBXO7, NDUFV1, DPM3, ECHDC2, S100A12, USP48, IL18RAP, YOD1, FRAT1, CAMTA1, AOAH, MYL6, EIF2B1, EXT2, CD320, TTC13, OLFML1, SOX5, ANAPC5,
BRAP, PHF1, DDAH2, PRSS8, ARG2, ESYT1, RERGL, PHGDH, SYT1, SUN2, ZNF24, CYB5R1, EIF2AK3, PPIE, FN3KRP, S100A6, RPS6KC1, PRF1, GRN, ARL2, RRAGC, SERPINB6, UBXN6, ZSCAN31, ZNF41,
PIK3C3, RAB1B, THPO, TBC1D4, TSPAN14, KLC1, GSC2, KCTD3, RTN3, RABL3, ARHGAP6, MARCHF8, RPIA, ATP11B, MMRN1, MEST, RNF187, SELE, KCNS3, LDHAL6B, ZNF813, H2BC21, JUP, ZNF668, AGO1,
ATP8A2, BTN3A1, ALDH3A2, GZMA, FXR2, KMT5B, ABCB9, FBXO28, BMP8B, GZMH, GCM2, PCYT1B, CLIC1, EIF3D, MTERF3, TMEM147, EPHA3, CD63, ZBTB7A, LAMP1, GNRHR, ADD1, DDX43, XBP1, GPX5,
HIVEP1, SIRT2, SLC61A1, TAF11, CORO1B, TFF3, VPS37C, PAPOLG, CCND1, IL7R, DPF2, PIMREG, IL10, PRAF2, BSDC1, C2orf42, GIMAP4, CT62, SCN9A, CTAGE1, CCDC106, KAT6A, ASCC2, DNAJC8, SMARCD1,
MYLK, ZEB2, ZNF695, ATP9A, BAG6, SEC14L4, TMEM39B, DFFB, SLC35F5, ESM1, ARHGAP22, SMIM7, CNOT9, TAS2R16, DPYSL4, SLC25A31, TFIP11, EPHX1, GIMAP5, DOCK4, TRPC5, DALRD3, ZNF780B, GCDH, CDC14A,
GPATCH1, ATG4A, TIMM22, FECH, MAP4K3, ZNF304, WDR37, PEG3, PABPC4, PMP22, SCARB1, TMEM97, TBC1D9, TRIT1, ZFPM2, RIPOR2, BPGM, IDH3B, NR4A1, ARF1, SLAMF7, CISD1, RTN1, PKN1, KLRK1,
FOXJ3, GUSB, STK38, PIN1, KCNMA1, MARK1, GZMK, HMG20B, GZMB, HERC4, COL14A1, NELFE, SHROOM2, TACC1, SCML2, ZNF257, SLC1A5

Decreased expression (269):
SLC5A5, ARHGEF38, PRDM12, TEX13B, ADPRH, DNAAF11, GDF9, ABCA4, ATP5PO, S100A4, PDZK1, MYCNOS, CLDN17, GRIA1, STARD13, SERHL2, N4BP3, EPHB4, CACNB4, OBSCN, ADAM20, VIPR2, EDA2R, ODAD2, FRMD1,
NPY6RP, IFNA17, H2AC14, PMS2P5, ADAM11, TMEM143, CD37, GFUS, TRIM5, POLG2, MEGF6, H2AC13, LUZP4, TREM2, TLK1, SLC22A14, DRC4, CA7, RORC, CCNP, IL9R, HNF1B, CEACAM4, TGIF2, DENND6B,
GPR15, WDR4, ZNF816, DCHS2, RGS10, EPHB1, TSPAN32, SMARCA5, GNB3, TRIM14, MST1R, IRF5, CYB5B, EPCIP, ATP8B2, ATXN8OS, GPR75, MKRN3, PDCD6, RUNX3, PADI1, ADAMTSL4, HDAC11, POSTN, FOXC1,
LOX, HOXB1, HHLA1, SLC67A1-AS, LHX6, WWC1, CLDN15, OMG, MAS1, PDE6G, CHRNA6, CD1A, GRIN1, DOC2B, NCR2, PRR34, DNAH6, TPSG1, LIMD1, DIO2, BICDL1, CCL22, COPZ2, BARX2, CTSC,
GMIP, LYPLA1, PKD2L1, LINC01260, CAMK2A, CRB1, RASGRF1, ETHE1, WDR55, RNF39, NFIX, NME1, KIF25, LGI2, PAICS, SLC27A6, PON2, SPTB, NXPH4, DLX6, CD80, RAB5IF, LPAR2, AHCY, PROP1,
SLC6A7, ZNF221, ADAMTS12, FCER2, HAUS7, CACNA1F, H1-3, ENTPD1, HSPE1, FLVCR2, RAD50, FBXO41, TNFRSF8, POP1, PTPRO, NPHS2, FAM66D, CD5, COL1A1, DNAJA4, TMEM40, MST1, B3GNT3, TRIM25, INE1,
CARD14, MYL9, IFNA4, SEC14L2, IKZF3, FOXD1, XPC, SIRPA, SOSTDC1, MOXD1, GPR52, TTC22, MPC2, CETN1, RBMS2, DIPK2B, CLCN2, NFIC, SLC1A3, MAB21L4, CPLANE2, LOXL3, HIGD1A, DDX31, H1-4,
HSPB7, TDRD12, SS18L2, CCND2, ID3, TMED10, CD1B, CASR, SEC23IP, MAP3K19, RIDA, OSGEPL1, POTEKP, ZC3H15, IER5, FGF23, PSG5, RIN3, PRELID3B, LRRC37A4P, SPTSSA, MT3, NCF2, NR2E1, OR5I1,
FRMD8, MRE11, DHX58, SLCO2B1, FANCC, GPHN, PCDHGA10, SLC13A4, OR2H1, MSI1, KRTAP5-8, THRB, RGS20, KCNC3, NCKAP1L, CRYBG2, WNT5B, CHST5, HLA-DOA, CAAP1, RND2, KRT83, EPHB6, ADAMTS13, CALCRL,
ASMTL-AS1, JAM2, LAD1, CEP41, JAK3, LMO3, IL1R2, BAZ1A, SMCP, SOS1, AASDHPPT, UTY, GPATCH4, ISYNA1, IL12RB1, PTGIR, RARRES1, CD40LG, FAM153A, RNF185, MRAS, AKAP13, IL22RA1, LHX3, WNT16,
GCNT3, CRH, VDAC1, ART1, AAAS, NHERF4, PHKG1, TUBA4B, TSNAXIP1, ATP5MC3, ATP7A, SYNDIG1, INF2, ASF1A, HOXA11, MAGEA10, CYBRD1, BBOF1, NOS1

Gene set: BRD-K84388444
